# LJP009 PC3 24H-GW-5074-0.12

Organism: Homo sapiens
Source: Enrichr library LINCS L1000 Chem Pert
Set type: genes differentially expressed after treatment with a drug or compound
Resource: https://clue.io/

Up-regulated or higher (29):
MME, ITGB2, LYPD1, MAGED2, LAPTM5, WT1, ANXA1, CLEC2B, MUC16, SRGN, IGHM, RGS1, COL1A1, ALOX5AP, KRT7, CXCL8, CORO1A, CBR3, PLAC8, DLK1, STEAP1, G0S2, TNFAIP8, MSLN, INAVA,
ALCAM, MMP7, PTX3, IGHD

Down-regulated or lower (34):
CADM1, ABCF3, ADH1B, CEBPB, CXCL12, ALDH1A1, HEPH, GNPTAB, ASPH, ZNF91, SDC2, HLA-DQA1, TRIM2, MTUS1, ANK2, LGALS3, SYBU, NRN1, SFRP1, CLU, CHST2, MTSS1, LBP, CYB5A, EFEMP1,
PPL, CSRP2, GLUL, SORBS2, IL1R2, MAFB, TPD52, SPINK1, PIK3R1
